Gene list: SP8
Species: Homo sapiens
Database: Harmonizome dataset CM4AI KOLF21J CRISPRi Gene Perturbation Atlas
Description: Sp8 transcription factor. The protein encoded by this gene is an SP family transcription factor that in mouse has been shown to be essential for proper limb development. Two transcript variants encoding different isoforms have been found for this gene. [provided by RefSeq, Jun 2011] (NCBI Entrez Gene Database, 221833)
Set type: gene perturbation
Association: gene-gene perturbation associations by differential expression of gene A following perturbation of gene B
Measurement: gene expression by RNA-seq

Increased expression (241):
TLE6, UCN, CHRNG, AKAP14, MS4A4A, SLC26A9, ROBO4, SERPINA12, PLIN1, CD209, RAX, FOXA1, CLEC12A, NELL2, MYBPHL, PRB2, SLFN14, IL12RB1, ELAVL4, RAET1G, ZNF99, HBA2, HNF4A, PIGZ, CFHR3,
TMPRSS11A, HGD, SERPINE3, MEIKIN, PI16, TBATA, IL2RB, TRPC5OS, MPL, LGALS4, GALR2, CPLX4, SPX, MYL4, CLEC5A, KCNE4, MS4A15, PAX9, PAX7, SULT1A4, GUF1, GRIA2, RPE65, SHCBP1L, TCAF2,
RFPL3, BIRC7, CYP4F12, FAM181B, CCDC18, SRARP, TMEM271, GMCL2, ANGPTL8, SQOR, H2BC1, SELE, GBP4, ZAR1, GIPR, CYP2C8, ABCC12, VEGFD, DNAI7, DIPK2B, H4C12, C20orf204, CLTRN, TRIM75, UBE2L5,
CCDC197, ODAPH, H2AP, VXN, CFAP157, TRARG1, MYEOV, GC, PIWIL1, SLC12A3, BBS12, FBXW12, IL5, GPATCH1, OR2A12, ANXA13, CALCA, OR8D4, HPR, NPFF, VCX3A, FAM131C, FCMR, LY6H, VSIG2,
TBX10, FAM228A, NDP, ACE2, OR13H1, FOXD4L5, ASIC4, TAS1R1, DAO, LRRC46, MAB21L3, TBXA2R, TTC9B, C2CD4D, PCDHGA4, LMOD3, SERPINA5, PPP1R14C, PPP1R14D, GRIN3B, ZCCHC12, KCNF1, HMGCS2, MR1, CNTF,
RAD21L1, GP5, UBQLNL, CRTAC1, CTAGE9, DUOX2, FAM163A, KLF5, WFDC8, P2RX1, ZFP92, SLC31A2, CAPSL, KLHL10, TSPAN19, KCNA7, CCNA1, GBX2, DRC7, ADRA2A, GJC2, CFI, ART1, CYP2D6, MYH7B,
TTC16, ASTL, UTS2B, CTXN2, RWDD2A, OTOP3, PENK, CTSS, IDI2, HSD11B1, DCN, ITGA8, FNDC1, HEPACAM, APOA5, GHRH, LPAR5, TMIGD3, SOST, IER5L, PRSS54, PCDHGA11, SCN3B, AQP10, SPNS3,
KCNK12, MYADML2, LPA, SLC51B, TMEM86A, WFDC10A, PGPEP1L, DDX53, FCN3, ITIH2, NCR2, PYHIN1, FBXO39, SNTN, VAX2, DES, HTR2A, TBPL2, CMTM5, SLC22A7, ARSH, RASGEF1C, SMYD1, ZNF761, TFEB,
RIMKLA, GATB, TRIM4, PRSS27, DCAF12L1, LOC124904542, DPRX, MEGF9, SEPTIN2, DRD3, PCDHGB1, PHF3, ARMC3, ZFPM2, OOEP, SPMIP6, TRPV3, C11orf42, MISP3, CHRFAM7A, KLHL20, TEPSIN, SLCO4C1, NELFB, ZNF23,
TMEM125, AHDC1, GATAD2A, ECPAS, ZC3H18, CSPP1, ZBTB44, TRIM6, POU2F2, BCAT2, INKA2, KATNAL1, FAM107B, UFC1, NDUFC1, GTPBP8

Decreased expression (91):
- MAFA (MAF bZIP transcription factor A)
- HSPBP1 (HSPA (Hsp70) binding protein 1)
- NCF2 (neutrophil cytosolic factor 2)
- STAT5A (signal transducer and activator of transcription 5A)
- GRIK3 (glutamate ionotropic receptor kainate type subunit 3)
- MT1G (metallothionein 1G)
- HAP1 (huntingtin associated protein 1)
- GDI1 (GDP dissociation inhibitor 1)
- KRCC1 (lysine rich coiled-coil 1)
- DNAAF10 (dynein axonemal assembly factor 10)
- SMPD2 (sphingomyelin phosphodiesterase 2)
- ZNF723 (zinc finger protein 723)
- SHISAL2A (shisa like 2A)
- MYOZ1 (myozenin 1)
- ZNF112 (zinc finger protein 112)
- PNO1 (partner of NOB1 homolog)
- ZNF816 (zinc finger protein 816)
- TMPRSS11E (transmembrane serine protease 11E)
- MSX1 (msh homeobox 1)
- STAB1 (stabilin 1)
- TMIGD2 (transmembrane and immunoglobulin domain containing 2)
- NPFFR1 (neuropeptide FF receptor 1)
- TDRD9 (tudor domain containing 9)
- SH2D7 (SH2 domain containing 7)
- CRYGB (crystallin gamma B)
- ANKRD2 (ankyrin repeat domain 2)
- NTRK2 (neurotrophic receptor tyrosine kinase 2)
- CRB1 (crumbs cell polarity complex component 1)
- GRIN1 (glutamate ionotropic receptor NMDA type subunit 1)
- UTP3 (UTP3 small subunit processome component)
- MIA (MIA SH3 domain containing)
- PATL2 (PAT1 homolog 2)
- MOB3C (MOB kinase activator 3C)
- ANKRD53 (ankyrin repeat domain 53)
- PMP22 (peripheral myelin protein 22)
- MOBP (myelin associated oligodendrocyte basic protein)
- GFRA3 (GDNF family receptor alpha 3)
- PIERCE2 (piercer of microtubule wall 2)
- HCLS1 (hematopoietic cell-specific Lyn substrate 1)
- FAM209A (family with sequence similarity 209 member A)
- OVOL3 (ovo like zinc finger 3)
- F11 (coagulation factor XI)
- ANKRD63 (ankyrin repeat domain 63)
- DNAJC12 (DnaJ heat shock protein family (Hsp40) member C12)
- RANBP1 (RAN binding protein 1)
- GALNT1 (polypeptide N-acetylgalactosaminyltransferase 1)
- TMEM221 (transmembrane protein 221)
- C2orf80 (chromosome 2 open reading frame 80)
- TMEM11 (transmembrane protein 11)
- SNAP47 (synaptosome associated protein 47)
- ALDH1L1 (aldehyde dehydrogenase 1 family member L1)
- PPIC (peptidylprolyl isomerase C)
- TRAF1 (TNF receptor associated factor 1)
- RHOB (ras homolog family member B)
- BLVRB (biliverdin reductase B)
- HIP1R (huntingtin interacting protein 1 related)
- NPTXR (neuronal pentraxin receptor)
- CEP76 (centrosomal protein 76)
- STX1B (syntaxin 1B)
- IFRD2 (interferon related developmental regulator 2)
- ATG101 (autophagy related 101)
- APLP2 (amyloid beta precursor like protein 2)
- RHNO1 (RAD9-HUS1-RAD1 interacting nuclear orphan 1)
- ZBTB39 (zinc finger and BTB domain containing 39)
- SLCO2A1 (solute carrier organic anion transporter family member 2A1)
- ZNF600 (zinc finger protein 600)
- C1R (complement C1r)
- HMX2 (H6 family homeobox 2)
- ACP1 (acid phosphatase 1)
- SEZ6 (seizure related 6 homolog)
- PUS7 (pseudouridine synthase 7)
- CHRNA3 (cholinergic receptor nicotinic alpha 3 subunit)
- IGF1 (insulin like growth factor 1)
- SNRK (SNF related kinase)
- CITED4 (Cbp/p300 interacting transactivator with ED-rich tail 4)
- H4C16 (H4 histone 16)
- ZNF19 (zinc finger protein 19)
- LRWD1 (leucine rich repeats and WD repeat domain containing 1)
- STRAP (serine/threonine kinase receptor associated protein)
- TP53 (tumor protein p53)
- CRABP2 (cellular retinoic acid binding protein 2)
- ZNF624 (zinc finger protein 624)
- SRP9 (signal recognition particle 9)
- ATAD5 (ATPase family AAA domain containing 5)
- ZNF304 (zinc finger protein 304)
- RAD9A (RAD9 checkpoint clamp component A)
- EFNA2 (ephrin A2)
- NSMAF (neutral sphingomyelinase activation associated factor)
- SCML1 (Scm polycomb group protein like 1)
- GPT2 (glutamic--pyruvic transaminase 2)
- HECW2 (HECT, C2 and WW domain containing E3 ubiquitin protein ligase 2)
